METTL9
Homo sapiens, CM4AI KOLF21J CRISPRi Gene Perturbation Atlas, Harmonizome

Up-regulated genes (257):
NGB, ACTL10, WAS, NHLRC4, SOST, CDKN2B, SDSL, IVD, IFITM5, FGF9, ARHGAP15, SKOR1, NUDCD1, GBP6, CCNB3, RNF39, ZNRF3, GREM1, LBHD1, IHO1, GALNT15, TSHB, RAET1G, GJB5, RS1,
GPR35, TMPRSS15, GLOD5, IYD, IRAG2, ITK, ANGPTL1, PROZ, MFSD12, TNFSF8, SIRPD, CCNDBP1, SLC38A3, LLGL1, UBE2D2, GRIN3A, PITX3, ASIC3, HPD, GSTT2B, FAM209B, TMEM71, MUC20, ATL3, LAMP5,
ATP5F1A, IREB2, SLC25A35, ITGAX, DNAH2, FDFT1, CBLL1, LGALS2, SLC22A13, KRT86, TUBA4B, COP1, FAM107A, GOLGA6B, NPSR1, CIT, PRAC1, TMEM271, SPMAP2L, SPEM3, SERPINB4, GOLGA6D, IL17B, ALKBH6, CFAP276,
THEMIS, MYCT1, GP1BB, OR11A1, ADGRG1, DRC2, ADAM21, LPCAT4, OR7C1, CDC42EP2, CABCOCO1, TMEM276-ZFTRAF1, NWD1, HAS1, IFNK, URAD, PLA2G4D, GSTT2, NAA80, ADGRG7, COL8A1, CITED1, C5orf24, TTC29, ZKSCAN3,
IL5RA, SERPINI2, CES4A, MYBPHL, GGT1, UBE2U, BMP5, TTC24, OR2J3, SLC15A5, SLC66A1, SLAMF6, C1orf232, OR6J1, VSTM2A, ZNF845, USP26, KRTAP5-11, MSC, KRT79, CDKN2C, CA13, PADI6, XKRX, TMEM88,
CTXND2, UBE2NL, CCDC38, TLE7, RIPK3, ZCCHC12, UMOD, SCML4, LTB, RBM39, SOX30, KRT72, ISCA2, PDP2, SLC13A5, OR2L5, NDST4, OOSP1, FPGT, TERF2IP, SLFN14, TRIM55, TMEM132E, KCTD14, WFDC10A,
SPNS3, RASGRP1, DLX3, LAT, POLR2M, SELENOW, THAP5, FOXD1, BDKRB2, NOTCH2NLB, AGPAT3, CD93, ADRB1, ARL13A, MPIG6B, CD81, VCX2, AK3, ENPP6, XRN2, PROP1, GNGT2, COX7B2, OLAH, PTGS1,
FRK, CASP4, CPB2, CXCR4, FAAP20, SHOX, CABLES2, LAPTM5, CLEC6A, NAIP, APMAP, C1orf162, HFE, NANOGNB, HLA-DQB2, FGF6, CRYGA, ALX4, MZB1, PTGER2, KIAA2012, KAT8, NPFF, TKTL1, GUCY1A1,
LOC128125816, GLT6D1, CARNMT1, TMC3, WEE2, FANK1, CAPRIN2, WNT8B, DRD4, SCARA3, LANCL3, RGCC, SERPINA10, TTLL2, WIPF3, LGALS9, TMPRSS12, SUN5, GDI1, PRR20G, ERICH1, TEX36, LAMB3, EOMES, TEX46,
TNFRSF14, NAT16, SLC17A6, CCZ1B, C3orf85, OR52H1, TDO2, SFXN4, CTXND1, QTMAN, HHIPL2, GPR151, SRL, AADACL4, SPEM2, CD300LF, OR10A2, ABCD2, PHETA2, TFAP2A, TDRD9, ASXL1, ERAS, SPDYE8, PLG,
CPSF4L, ITGB3, ASGR2, GPR62, JRKL, CXCL1, POTEF
